Gene list: BRD-K34445019
Species: Homo sapiens
Database: Harmonizome dataset LINCS L1000 CMAP Chemical Perturbation Consensus Signatures
Set type: small molecule perturbation
Association: gene-small molecule associations by differential expression of gene following small molecule perturbation
Measurement: gene expression by L1000 assay

Increased expression (221):
CCDC28B, FBRS, CDH6, ZDHHC18, RITA1, CPAP, PHLDB1, CREB3L1, CCDC106, ZNF444, SNPH, SMARCD1, EXTL2, GZMH, SEM1, EI24, HACL2, DOLK, EGOT, AGPAT1, DGCR11, NNAT, P3H3, PTGES2, PTPRD,
MATK, PIK3CG, IL2RB, TBX21, FGF17, GZMB, GCNT1, TRMT61A, EGLN2, GPR45, SLC6A13, MTA1, SEMA6C, KCNJ15, H2AX, NNT, NDN, ADCY8, PSMD3, APC2, FBL, GTF2IRD1, INS, MYOD1, CCL4,
DKKL1, PTCD1, A4GALT, RBM19, COX10, AFG3L2, PAX8, TSPAN12, RIN1, MYL10, LMNB2, KRT6A, EPN1, HTT, TCF15, UBE4B, SLC27A3, TTC27, RIC8A, POFUT1, KCNC2, RAB3IL1, RUSC1, KIT, CEP162,
ZNF592, PLEK, OSGIN1, MIS18BP1, GDF2, VAV3, FASLG, MPIG6B, NOL9, MAP2K2, URM1, LTA, EVL, MEPCE, GLMN, RPL22, PPM1G, RNF126P1, PTCRA, UCP3, NDRG3, FAM171A1, INTS5, DMAC2, NFKBIL1,
GMEB2, WSCD1, NUDT4, IRF2BP1, PPA1, ANO2, MRM1, TNF, NPR1, PAOX, MTHFD1, SLC6A12, CDH15, CTF1, ZNF692, GPR137, KCNQ1DN, ITGB2, JCAD, FFAR3, GPX7, PI4KB, KIF1B, ZNF646, DHRS1,
EIF4G3, SLC22A17, TBKBP1, ZNF423, CIC, PRSS23, C3orf18, IQCC, BTN2A3P, BASP1, ARHGEF17, CDK2AP1, KBTBD4, PCDHB6, PFDN1, SARS2, CHRNB2, PCDHB11, LUZP1, MINDY1, KLRK1, CD160, HNF4A, HOXC8, CTNNBIP1,
PLCD1, AURKAIP1, LRRK1, XCL1, MAPK6, SSNA1, TRAFD1, IKZF4, IL4R, SYDE1, P4HTM, PDS5B, ATP7B, KIF20B, NBN, LARS2, WDR18, NUDT1, FIBP, ELAVL3, PHTF1, USF2, MMP9, CLCN1, SLAMF8,
PPP2R2D, FZD4, RPS28, ACTR5, GPR153, CHD7, TNPO2, RAB13, IFI30, CENPO, PCDHB13, HRH2, CCL22, AJAP1, KRT16, POLR3B, AURKA, RGS9, HCN2, KIR3DL3, ANAPC15, SLC22A14, RCC1L, CAMKK2, EFEMP2,
MXRA8, AIM2, RPL7, EGFL6, ACBD4, C10orf95, ALKBH4, PRY, CLDN16, RABGGTA, AGAP2, CLBA1, KIAA0586, MEOX1, PGAP3, ZNF384, HAAO, APLNR, EPHA4, MAP2K5, CUZD1

Decreased expression (161):
GLOD4, ZNF654, ADAT1, ARNT2, RNF24, TRIM2, GTF2H2B, SEC14L1P1, PHKA1, HSD17B2, EXT1, LDLR, ZNF440, ANG, SSPN, BNIP3L, VEGFA, MGST2, LGALSL, MAGT1, RFNG, MAP3K3, BTBD18, MATCAP2, PEX11A,
ADAM17, DGKA, PTPRF, TSC22D3, AFF4, ZNF23, ANK3, POGLUT1, TSN, CAV1, DPP8, BDNF, FKBP4, STC2, TTLL7, RBM26, OGT, ZNF343, PLAC1, NAGK, ABHD3, APOD, SUSD4, WLS, GRAMD1B,
ATP8B1, CALCOCO2, TRIM45, LRRC37A3, FLCN, FBXW7, CEBPG, MBTD1, POU4F1, ETV5, SLC16A10, HSBP1, PEG10, STAT3, BSDC1, SYBU, ZNF160, PDE2A, FILIP1L, AZGP1, IL1R2, PTPRH, NEDD4L, TOM1L1, RCAN1,
CEMIP, MFSD11, MTARC2, TVP23B, NFATC2IP, INSIG2, SKAP2, ZNF721, HNRNPH1, PIKFYVE, MCL1, CEPT1, TP53AIP1, MIS12, UXS1, CSNK1D, IL13RA2, NUP43, CCDC28A, RGS17, RAB40B, NAIP, PLA2G5, PCMTD2, CALML5,
PHACTR4, FZD3, ASB8, LRRC49, PANK3, SUN1, TMEM50B, LRIG2, SCPEP1, LHCGR, SGCE, ETFDH, LRRFIP1, SNX13, CD55, VLDLR, DCT, COQ8B, CAV2, TSPAN5, ROPN1B, TBC1D9, INSIG1, SEMA3E, ARHGAP32,
ANKH, PGK1, HSPBAP1, INSL6, ADAM15, AP3S2, DYRK3, NFIB, SLC25A20, PCLO, HERPUD1, USP4, PDK4, FABP7, ZNF3, SNRPN, NEK1, TM4SF4, TRAPPC2, FDPS, SLC16A6, SYNJ2BP, UPP1, HMOX1, XPNPEP3,
ATRN, TACC1, POLR1B, SH3BGRL, POPDC3, ZNF562, ENDOU, CHST5, HSPA6, ARHGAP29, TM6SF1
